Organism: Homo sapiens
Source: Enrichr library LINCS L1000 Chem Pert
Set type: genes differentially expressed after treatment with a drug or compound
Resource: https://clue.io/

Up-regulated or higher (64):
MARCHF6 MTA1 ATP2B1 HMGN5 SHC1 ADH1B LEF1 THY1 MAGEA3 RGS1 LEPROT GPC3 VAT1 HSD17B11 RGS5 C1orf54 PSMD9 ALDH1A1 ISCU MCUR1 SPARCL1 ROBO1 NAP1L3 TPD52 ARPP19
GPNMB CLEC2B CST3 ASAH1 PSPH TPP1 HLA-DPB1 MFAP5 SPON1 CFD HMGCS1 NQO2 CRISP3 ENPP2 CTSD PEG3 TYROBP MAOB GNAS HLA-DQA1 GM2A MAPT TIMP3 NDRG1 HLA-DMB
PERP SCG2 TSPAN7 ASNS SERINC5 SELENOP ALDH5A1 PTGDS ECI2 OSBPL8 SNHG32 CD52 MAGEA6 GUCY1A1

Down-regulated or lower (50):
- ANXA3 (annexin A3)
- AZGP1 (alpha-2-glycoprotein 1, zinc-binding)
- NES (nestin)
- H2AX (H2A.X variant histone)
- POLE2 (DNA polymerase epsilon 2, accessory subunit)
- PLAT (plasminogen activator, tissue type)
- SFRP1 (secreted frizzled related protein 1)
- TNFRSF21 (TNF receptor superfamily member 21)
- BAZ1A (bromodomain adjacent to zinc finger domain 1A)
- PNP (purine nucleoside phosphorylase)
- ME2 (malic enzyme 2)
- VCAN (versican)
- LRIG1 (leucine rich repeats and immunoglobulin like domains 1)
- TOP2A (DNA topoisomerase II alpha)
- HSPD1 (heat shock protein family D (Hsp60) member 1)
- EFEMP1 (EGF-like fibulin extracellular matrix protein 1)
- CEACAM6 (CEA cell adhesion molecule 6)
- GPRC5A (G protein-coupled receptor class C group 5 member A)
- CHIC2 (cysteine rich hydrophobic domain 2)
- PCNA (proliferating cell nuclear antigen)
- BTG1 (BTG anti-proliferation factor 1)
- SUV39H1 (SUV39H1 histone lysine methyltransferase)
- CDC25B (cell division cycle 25B)
- AUTS2 (activator of transcription and developmental regulator AUTS2)
- CEACAM5 (CEA cell adhesion molecule 5)
- SORBS2 (sorbin and SH3 domain containing 2)
- NFIB (nuclear factor I B)
- CYP1B1 (cytochrome P450 family 1 subfamily B member 1)
- PTX3 (pentraxin 3)
- HPGD (15-hydroxyprostaglandin dehydrogenase)
- ASCL1 (achaete-scute family bHLH transcription factor 1)
- CYP2A6 (cytochrome P450 family 2 subfamily A member 6)
- NUP62 (nucleoporin 62)
- GINS1 (GINS complex subunit 1)
- AREG (amphiregulin)
- CEMIP2 (cell migration inducing hyaluronidase 2)
- KLK11 (kallikrein related peptidase 11)
- MARCKS (myristoylated alanine rich protein kinase C substrate)
- FGFR2 (fibroblast growth factor receptor 2)
- PDLIM1 (PDZ and LIM domain 1)
- MCM2 (minichromosome maintenance complex component 2)
- ELF5 (E74 like ETS transcription factor 5)
- HSPA8 (heat shock protein family A (Hsp70) member 8)
- ADGRL2 (adhesion G protein-coupled receptor L2)
- PTGER4 (prostaglandin E receptor 4)
- SOX4 (SRY-box transcription factor 4)
- OPN3 (opsin 3)
- DPH2 (diphthamide biosynthesis 2)
- CCL2 (C-C motif chemokine ligand 2)
- FOSL1 (FOS like 1, AP-1 transcription factor subunit)

Gene set: LJP009 HCC515 24H-ponatinib-10
